CPC008 A375 6H-kuc104495 kuc104495n-10.0
Homo sapiens, Enrichr library LINCS L1000 Chem Pert

Set type: genes differentially expressed after treatment with a drug or compound
Resource: https://clue.io/

Up-regulated or higher (193):
AAGAB, ABHD5, ADAM20, ADAMTS7, AGO2, AGRN, AHCYL2, AKAP13, ANXA2P3, AOX1, AP2B1, AP2S1, APOE, APRT, ARFGAP1, ARHGAP11A, ARHGAP33, ARHGAP35, ARID5B, ARL6IP1, ARMC6, ARSD, ATP1A1, ATP2B1, ATP2B3,
ATP5MJ, ATXN2L, AURKA, BCLAF1, C11orf71, C2CD2L, CACNA1I, CALHM2, CALU, CAPN10, CAPN9, CARMIL1, CBLL1, CCDC59, CCNA2, CCND2, CCR1, CDC14B, CDC27, CDH6, CDK10, CDKN2D, CEP76, CFAP298, CFH,
CHD8, CHMP1B, CLDN7, CLDND1, CLEC10A, CNOT1, CNOT3, CNOT8, CNPPD1, CNPY2, COPS8, COPZ2, CTNNA1, CYLD, DDX52, DERA, DHRS12, DICER1, DLEC1, DMTN, DNAH6, DNPH1, DOCK9, DPM2, DVL1,
DYNC1LI2, EBF2, ECEL1, EIF3G, EN1, ENPP1, EPS8, ETF1, FBXL12, FEN1, FLAD1, FN1, GAPDH, GLP2R, GNAI3, GTF2E2, H4C4, HDGFL3, HEXB, HLF, HLTF, HOXB8, HSPH1, IFI44L, IFT81,
IGF1R, IGHM, IL16, IL17RC, IL1R1, IL27RA, ING1, INSL6, INVS, ITGA2B, ITGB3, ITGB4, ITM2B, JAK3, KDM4C, KIF18B, KIF2A, KNL1, KNOP1, LAMB4, LAMC3, LAP3, LDOC1, LEPR, LHCGR,
LILRB3, LOX, MAP2K7, MARF1, MELK, MLN, MPP3, NABP1, NEU2, NOP14-AS1, NPHS2, NPRL3, NPY, NR2F6, NR4A3, NRSN2, NRTN, NRXN2, OGFRL1, OLFML2B, OPRM1, PGRMC1, PHKB, PIN1P1, PLCB3,
PMM2, PNLIPRP2, PPP2R5D, PRCP, PROM1, PRPF18, PTK2B, PTMA, PTPRC, PTPRF, PYY, RASGRF1, REEP5, RNF19B, RNF34, RNH1, RPL23AP7, RREB1, SLC26A1, SMNDC1, SMYD3, SPAG7, SRCAP, ST3GAL6, STAC,
SUV39H1, SYNRG, TADA3, TCP10L3, TGFB2, TM4SF1, TMEM156, TMEM97, TMT1A, TP53BP1, UBE2C, UTP14A, WNT7A, WSB2, XBP1, ZMYM6, ZNF148, ZNF512B

Down-regulated or lower (171):
ABCA4, ABLIM1, ACTB, ACTL8, ACVRL1, ADCK2, ADGRL4, AGAP1, AGPAT4, AHSP, ALDH3B2, ALX1, AMBN, AMDHD2, ANGPTL2, ANKRD10, AOAH, ARF1, ARHGAP25, ARHGAP44, ARMCX2, ASAP3, ASPH, ATP6V1D, ATXN1,
AVPR1A, B3GALNT1, BACH1, BBS9, BCL6, BCR, BDH2, BLMH, BNIP1, C11orf24, C6orf120, CAB39, CALU, CASP3, CCNL1, CD83, CELF2, CHRNG, CHST2, CHTOP, CISD1, CMKLR1, CNTNAP2, COL6A1, COPS7A,
COQ8A, CPT2, CREB1, CRHR1, CRIM1, CROCC, CSGALNACT2, CTRL, CTSD, CWH43, CX3CR1, CYBB, CYP3A43, CYP4A11, DAB1, DBI, DCAF8, DDX19A, DDX28, DDX41, DEPP1, DHRS2, DHRS9, DIAPH3, DMAC2L,
DNAI1, DNAJA3, DNM1, DUSP1, EDDM3A, EDNRB, EEF1E1, EGFR, EIF2AK1, EIF2B1, ELAVL1, EML3, EVL, FAM13A, FAM162A, FAR2, FAT1, FBRS, FCER1G, FCGBP, FGF5, FKBP4, FKBP8, FKBPL, FLAD1,
FLOT1, FOXH1, FUT7, G0S2, GABRA4, GAD1, GARNL3, GDNF, GFER, GGA1, GJC2, GK, GNAT1, GNPAT, GPD2, GPRC5B, GRIN1, H4C11, HCN2, HDGFL3, HFE, HGFAC, HIVEP2, HLA-B, HOXD10,
HR, HROB, HSD17B11, IL4R, INPP1, JADE2, JMJD6, KDM3A, KPNA2, LAGE3, LOC400084, LPGAT1, LYRM1, MAP2K5, MUC1, MYRF, NPAP1, NPRL2, NR1I2, NRAS, NUP93, NYX, P4HTM, PLEKHH3, PRDX6,
PSME2, PSPH, RHOV, RPIA, SCP2, SESN1, SFN, SGCB, SKIC2, SLC52A1, SPOCK3, SQOR, STAT5B, STUB1, TMCO1, TSPAN3, TSR3, USP6NL, VCAM1, WASHC5, ZPBP
